# PJ34

Organism: Homo sapiens
Source: Enrichr library Proteomics Drug Atlas 2023
Set type: proteins whose abundance changes after treatment with a compound
Resource: https://www.nature.com/articles/s41587-022-01539-0

Up-regulated or higher (145):
RBM3, ZNF101, GPATCH4, PARP16, AZGP1, LMNA, ACTBL2, MEMO1, ARL6IP1, ID1, USP31, MAN2C1, CYBA, ADAM22, ZBTB7B, MRPS18A, ARL6IP6, DOHH, HMGB2, CLIC3, EXPH5, CYP1A1, SMPD1, ZC3H6, FEM1B,
SLC16A3, UBL7, VDR, CIT, KIAA0513, DOCK11, PIEZO2, NDUFAB1, XTBD1, TROAP, PMF1, CYB5A, SCN11A, CSNK1D, ELOC, COMMD3, TMED4, RABGGTB, CCNF, RNF146, GDF15, ENO1, STOML2, AMOTL1, BOK,
ZFYVE19, CIAO2B, TPM4, OTUB2, GALNS, ZNF136, PSMA8, ATP5F1D, POLR2K, MANEAL, RBPJL, PPP1R16A, MAST4, TGOLN2, MAP2K5, UBE2C, TIMM13, RALGAPA2, KLHL18, ATG12, TFDP2, CR2, TJP1, PIP, MRPL46,
CDKN1A, YAE1, TULP4, NDEL1, HERPUD1, TNFAIP1, FTH1, SIPA1L2, SF3B5, XBP1, KNSTRN, SLC35A3, ZC3H12C, ABCA12, TMC4, DCTPP1, SNRNP35, SERBP1, LCORL, COL17A1, SPATA2L, CERS2, NHLRC3, CCNB1, PDIK1L,
TNKS2, NEDD8, LIMCH1, TNFRSF12A, POFUT3, USPL1, ATG101, MYBPC1, PPIL2, NUDT7, BOLA2, LSM1, XPR1, AFG1L, UBQLN4, PPTC7, DNAJC30, PARP8, LRRC20, SET, KDM4D, HSBP1, KLF3, DNAH9, CDC37L1,
PSRC1, S100A2, ALG13, DEGS1, CCNQ, TMEM11, SH3BP5, PHPT1, RNF130, RGS12, TRDMT1, ZNF268, SLC16A10, SLC6A6, UROC1, BLZF1, DRC4, NDST1, LRP5, RARG

Down-regulated or lower (144):
ZNF280B, HYLS1, BLOC1S3, RWDD3, APOBEC3D, RIOK3, ELF4, ITGB3BP, PIGH, COA6, ZNF397, CCNI, MED29, BCLAF3, KLHL13, CD55, BDH2, ARL4C, PSEN2, BORCS7, LMCD1, ATRN, ARHGAP44, SYT7, RNASET2,
DSCAML1, DOP1A, GATA2, ENTR1, DST, ZNF77, ZNF317, TSSC4, MBP, LAMA3, NOP16, DNM1L, SLC9A1, MYPOP, GAB1, KIAA1191, OPTN, NIN, SRD5A3, TRIB3, MT2A, TTLL4, DENND3, KHK, GNAZ,
ALKBH7, CCDC15, SAP30L, SBNO2, SOX12, FAM107B, SH2B3, TRIM68, COL1A1, SNCA, ALPK3, MTRES1, NAPEPLD, R3HDM4, TP73, LAPTM4A, CD81, CHAC1, NF1, PCSK9, THAP3, JDP2, TBC1D14, PER1, HDDC3,
HACE1, AZI2, HFM1, SEZ6L2, TMEM259, ENKD1, HSPBAP1, CPN1, DGKQ, VAV1, OPA3, EPB41L5, DNAAF3, TTC3, RNF7, TMEM177, SLC25A26, TUFT1, ZNF451, GEMIN2, NCKAP1L, EPHX4, VIM, DSCAM, TDRD9,
ZNF780A, GRID1, SNRPF, SPTB, FOXP1, ENPP1, PLEKHA6, HRH1, ITGAM, CCN1, AMACR, PLPP2, AMFR, CHST3, DNLZ, PWWP3A, SLC25A23, KLC1, RAB22A, PRMT6, SLC9A7, CPA4, TNKS, ZMYM6, SETD9,
ZNF749, CYB5R2, NCOA6, KMT2B, NOTCH3, MCOLN2, CCND3, FLNA, VPS13A, VWA1, C1QTNF3, FAM120C, SHANK2, PML, HGFAC, BLOC1S4, DCHS2, PKNOX1, PPP1R14B
